Organism: Homo sapiens
Source: Enrichr library LINCS L1000 Chem Pert
Set type: genes differentially expressed after treatment with a drug or compound
Resource: https://clue.io/

Up-regulated or higher (15):
- ADH5 (alcohol dehydrogenase 5 (class III), chi polypeptide)
- ADRB3 (adrenoceptor beta 3)
- AKT1 (AKT serine/threonine kinase 1)
- ASGR2 (asialoglycoprotein receptor 2)
- CDKN2D (cyclin dependent kinase inhibitor 2D)
- CIB2 (calcium and integrin binding family member 2)
- CRHR2 (corticotropin releasing hormone receptor 2)
- DHRS12 (dehydrogenase/reductase 12)
- G6PC2 (glucose-6-phosphatase catalytic subunit 2)
- GPATCH8 (G-patch domain containing 8)
- IGFBP1 (insulin like growth factor binding protein 1)
- IGFBP2 (insulin like growth factor binding protein 2)
- NALF2 (NALCN channel auxiliary factor 2)
- NAV2 (neuron navigator 2)
- PDIA6 (protein disulfide isomerase family A member 6)

Down-regulated or lower (13):
- ANKRD12 (ankyrin repeat domain 12)
- BTD (biotinidase)
- COL4A1 (collagen type IV alpha 1 chain)
- CREB3L1 (cAMP responsive element binding protein 3 like 1)
- HUNK (hormonally up-regulated Neu-associated kinase)
- IFT122 (intraflagellar transport 122)
- IGHM (immunoglobulin heavy constant mu)
- ITCH (itchy E3 ubiquitin protein ligase)
- KLHL9 (kelch like family member 9)
- PHKA1 (phosphorylase kinase regulatory subunit alpha 1)
- SASH3 (SAM and SH3 domain containing 3)
- XK (X-linked Kx blood group antigen, Kell and VPS13A binding protein)
- XPNPEP1 (X-prolyl aminopeptidase 1)

Gene list: CPC020 PC3 24H-BRD-K93433262-10.0
